Organism: Homo sapiens
Source: Enrichr library LINCS L1000 Chem Pert Consensus Sigs
Set type: genes differentially expressed after treatment with a drug or compound
Resource: https://maayanlab.cloud/sigcom-lincs/#/Download

Up-regulated or higher (247):
SINHCAF, RETREG1, TPD52, HAVCR1, AQP3, MS4A12, ST6GAL1, IL1R1, SLC3A1, MAGEA3, MAGEA6, CCL22, FAM13A, IFT57, CP, PSMB9, ZG16, HOPX, NLRP2, SLC26A2, PAPSS1, JAG1, BATF3, LPP, GCG,
MAN1C1, CCR7, RPS4Y1, CA2, PIGR, PFKM, CLCA1, SDC2, KRT20, GULP1, FAM3C, SNTB1, FNDC3B, GUCY1B1, PMP22, ADGRL3, CHP2, THAP12, FAM131A, TRAM1, TGFBR3, CD1E, SI, MZB1, GPA33,
KDM5D, COL21A1, TOR3A, TNC, MAGEB2, CPSF4, GANAB, TFAP2C, CCDC47, CRK, ALDH1A2, CDK6, HPGD, CD1A, AIM2, GYPC, MEP1A, MAGEA12, CFTR, CD163, LIMA1, EMP1, FOXG1, SETBP1, MAOA,
UGT2B17, TMEM126B, RRS1, RUBCNL, PRELID3B, CLCA4, EMX2, CCDC86, LPAR1, VAMP5, FAM110B, NDFIP1, IGFBP2, ARFIP1, IGFBP5, SSX1, PLA2G2A, P2RX4, SACM1L, LSM1, PLTP, ENPP2, HLA-B, FGFR1, ADA,
CLPX, MRPS28, SPON1, IFITM1, GEM, REG1B, SPINK2, MEOX2, PDGFRA, BTG1, ACAP2, CXCL5, PCK1, CEP68, LY75, NETO2, DZANK1, SPRED2, CCL13, RAD23B, SNCAIP, LIMS1, LAMP3, CHN1, CD40,
TFEC, TNFRSF17, TRIM2, ADORA2B, GNA11, EFNA5, CASP8, ADM, TMEM70, TBC1D31, MREG, CXCL13, GUCA2A, RFTN1, HOXB2, IL13RA2, RUFY3, TMPRSS2, HOXC6, ADH1B, DHRS11, ETHE1, EDNRB, CHRNA1, HOXB6,
MAGEA4, NSFL1C, CASP2, ACSL5, PEA15, CA12, TRAF5, KRT6A, REXO2, GNAI1, GABRA1, ZNF586, MMP12, CD209, CLCA2, C1R, CD1B, NCAM1, FGFR2, HTRA2, NRN1, VPS72, LDHB, HMG20B, CLNS1A,
SPRR1B, FCER1A, HOXB7, REG1A, PCLAF, CLIC5, CNN3, SSBP3, CNR1, C1RL, POP5, RPA1, AR, IDH3A, CASP10, SLC26A3, YBX3, DNAJA3, CLTB, EDN3, TCF4, ST6GALNAC5, FMOD, FBXL12, RNH1,
NRIP1, PSMD3, NARS2, TSC22D1, CDK2AP1, CYFIP1, MRTFB, ADAMDEC1, DLST, DRC9, LYVE1, SCAF4, TOP2A, CCL17, EXT1, CAMKK2, DEFA6, EXPH5, RNASE1, COL4A5, PLPP1, PPP2R5E, ITIH5, SPAG16, MKNK1,
FABP6, MOB4, SMAD1, FKBP11, NAA15, JCHAIN, TGFBI, SCN3A, REG3A, HLA-DRB1, PRPF19, POU2AF1, EIF1AY, OAT, WEE1, PIK3CA, PRAME, CIAO3, DLD, RNF138, COPA, MLLT11

Down-regulated or lower (245):
KCNJ16, SERPINA3, ORM1, NOLC1, TCN1, UGT2B28, GTF2IRD1, SCD, TM9SF3, MFAP3L, SERPINB1, SELE, TIPARP, TAGLN, MICAL2, P2RY13, ABCC3, AHSG, NSDHL, IFI27, DKK1, CPE, EPB41L1, DDAH1, PADI2,
MUC5B, CYP4F3, GPX2, SDC1, MATN2, APOH, OGA, F5, CX3CR1, GSTM3, PCYOX1, KDELR3, PLS3, ENPP1, CELSR2, DLK1, MORC4, ANXA3, SLCO4C1, CEACAM6, MNDA, NPY1R, BLNK, HOMER1, VNN1,
MARCKSL1, BHLHE41, ELF5, STXBP2, SLC2A10, NDRG1, APOC1, LAMP1, ERG28, S100P, STC2, MUC5AC, ADD3, TM4SF1, LYZ, PSCA, FST, CDV3, COL10A1, PRR4, KRT23, MAP1LC3B, SLC19A2, ADAT1, PAN2,
SAT1, FCGR3B, TMT1A, TSPAN8, CRISP3, BEX1, RGS16, LTA4H, MN1, POGLUT2, BASP1, CANT1, PDCD4, IRS1, CACNA1A, NANS, HGD, KRT18, PDZK1, IRF1, VWF, DNAJB6, CST4, RBM34, COPG1,
EPCAM, BEX3, SLPI, TF, SERPINE2, RBP4, DUSP6, NKX2-2, ABLIM1, CST1, HSPA8, CRISPLD2, ALCAM, ST3GAL1, CPNE1, ATP6V1D, ADIRF, GRP, LAMP5, HSPB8, ATP8B1, MSMO1, DPYS, MYRF, RNF128,
SRPX, MACO1, MAP4K4, PTPRN2, GMDS, IDI1, NT5C2, MGAM, WWC1, OGFRL1, DACT1, PHLDA1, NUPR1, INSIG1, RET, ABAT, MAGED2, NEBL, TESC, TFF1, TFF2, FCN1, ITM2A, NACC2, RBP1,
SLC22A4, CYBA, SLC6A14, RCAN1, DYRK3, EGR2, STK10, RGS1, SCAND1, CCN2, G0S2, STOM, DNAJB4, TCEAL2, LGALS3BP, PENK, AZGP1, ALB, PCSK1N, EDNRA, AK4, DDIT4, LCN2, ETS1, PAH,
DEFA4, ARL6IP1, CAMP, S100A12, ASGR1, ACAA2, PDE8B, ANO10, RHOBTB1, FMO1, SQSTM1, VEGFC, ACSL1, HBEGF, IFRD2, CHAC1, TNFAIP6, THBS4, HSPA6, MAPT, PNMA2, PODXL, MGP, SERPINA1, ZCCHC14,
HTRA1, DHCR24, ALDOC, GATA6, GLIPR1, WWOX, KRT19, RASSF2, NR2F1, CKS2, SYNJ2, EBP, KCNJ15, SCYL3, RETN, STN1, SOX9, SPOCK1, ACTA2, GADD45B, ZNF165, DYSF, BGN, MXRA7, ARG2,
HMGCS1, ANXA9, TMEM176A, AMBP, NEFH, CARD10, SLK, RIDA, S100A11, NQO1, FBP1, CCL4, PEG3, FAIM, CYBB, LTF, ID4, FPR1, RGS5, SHTN1

Set: Bongkrek-Acid
